Organism: Homo sapiens
Source: ChEA3 benchmark signatures
Content: genes that go down after a single transcription factor is knocked out, knocked down or overexpressed (GEO study)

Genes (316):
TMEM31, DENND5B, CASP1, SMARCA1, CYP1B1, SETBP1, SLC46A3, AFAP1-AS1, DRC9, JAG1, IL1A, PDPN, GPAM, FRMD4B, NEK11, CADM3, RUNX2, MIRLET7A2, KIR2DL5B, ADAMTS6, AKAP12, ABCA6, HSP90B2P, CDH11, DNAJC18,
ZNF487, TP53I3, MSRB3, RAC2, PRICKLE1, VCAN, NSG1, EREG, GJA9, ZNF716, IL1B, NRG1, BASP1, ALOX5AP, PLXNA2, BBS2, ATP10D, RIMKLB, FOS, MAN1A1, MIR205HG, POPDC1, TFPI, CTSB, TNFAIP3,
ABCD2, PPARG, CSMD3, DKK1, NNMT, ZBED2, CLCA2, CATSPER2, GBA1LP, POGLUT3, SERPINE2, CTBP1-DT, SLC51B, ELK3, DPYD, DUSP6, BIN1, IL1R1, MLLT11, IL7R, THBS1, MT1G, MT1E, GNA15, CEP170,
SRPX2, PTGS2, CRIM1, POLR2M, AASS, CTTNBP2NL, DOCK11, TPRG1, DUSP1, FBN2, IGFBP7, CCN1, AFAP1L1, MT2A, FN1, NT5E, CUL4B, S100A8, CEP112, SLCO2A1, ERVW-1, SLCO1B7, TTLL7, CCL20, FBN1,
ETNK2, LTBP1, RTN1, LGALS1, ACKR1, PAK3, SERTAD4, KIR3DL1, SLC26A2, ENTPD5, NECTIN3, HSD17B11, PHLDA1, SULT1E1, GCNT4, APLF, DCN, NRP1, HERC3, HTRA1, AAMDC, AOX1, TMEM128, NAV2, CCDC80,
ARHGDIB, SRGN, GRAMD1B, F2R, CDO1, RPS6KA2, ADAM12, SANBR, TTC23, IKBIP, LIN52, TXNIP, HSD17B2, ZBTB10, PLA2R1, MAP1B, MMP28, DAW1, LIPK, EVI2A, JMJD1C-AS1, CD59, SNORA31, KLRC4-KLRK1, ACER3,
MT1DP, ITGA3, VWA5A, KDM4D, PRSS23, RNF180, RPSAP52, TRIML2, GSDME, BCAR3, FAM114A1, CCBE1, BNIP3L, FGFBP1, EPHB2, PTPRM, FBXO27, ABLIM3, UTRN, PLCB4, THSD1, DNAJC28, IL6, SULF1, CEMIP2,
COPS8, NEXN, PPP1R15A, TAS2R10, C5, IFT80, RAB13, RNU5A-1, VIM, FOLH1, SLC37A2, RAB8B, XDH, MFAP5, CPS1, TP63, ELAPOR2, EFEMP1, RNF152, ADGRG2, CDH4, ANKRD29, MME, OSBP2, IRS1,
GPRC5D, RAB31, NFKBIZ, ZSWIM6, TCF7L1, HEG1, SERPINE1, PRKCH, ETV1, KLF7, C3AR1, ARHGEF28, FZD7, SNORA36C, CSF3, TPST1, RASA3, TVP23C, RASSF8, KATNAL1, MSRA, TAS2R20, PDGFRL, TRPC1, NPC2,
LHFPL6, FLRT2, GNG11, FOSB, LAPTM5, DNER, TGFBR2, RGL1, EPAS1, RGS2, TAS2R39, FBLN5, SLC35A5, PTGR1, MT1X, SLFN12, ITGB1, SERPINB3, SDCBP, ARHGAP29, PDGFD, CXCL8, AMIGO2, MT1JP, RAB38,
ANKS1B, TMEM156, PIP4P2, CEP19, TGFB2, SPRY4, APPL2, SLC30A4, SNORA36A, AXL, FAT4, HSF2BP, SNAI2, EPGN, RGS5, N4BP2, CAVIN4, SERPINB13, AFAP1L2, TTBK2, JAK1, MPDZ, CAMK2N1, CAP2, PLD5,
WDFY2, SEPSECS, GFPT2, NTF4, MIR198, PECAM1, PRKD1, RPE65, TLR4, ANTXR2, SMIM14, APAF1, FLI1, PROS1, WNT5A, MT1L, SPARC, FAP, SUMO1P3, CCNG2, TMEFF1, SRGAP1, FRMD6, LRRK2, CAMK4,
BUD13, KCNJ15, NAV3, ZEB1, TMEM263, ST3GAL5, KLRK1, AS3MT, SLX9, ANPEP, NEDD4, TSPAN18, CDKL2, SLITRK6, GSTT2B, S100A3

Experiment: MYC OE HUMAN GSE43730 CREEDSID GENE 359 DOWN
